# BRD-A75817871_blebbistatin_HCC515_24.0_h_40.0_um

Organism: Homo sapiens
Source: Harmonizome dataset LINCS L1000 CMAP Signatures of Differentially Expressed Genes for Small Molecules
Set type: small molecule perturbation
Association: gene-small molecule associations by differential expression of gene following small molecule perturbation
Measurement: gene expression by L1000 assay

Increased expression (11):
ANO1 BTG1 CA12 DUSP6 MUC1 NOTCH2NLA RAP1GAP S100A10 SERINC5 SPDEF TIPARP

Decreased expression (17):
POLE2 CDK1 MCM10 KIF18B CCNA2 SIK1 GINS2 1060P11.3 MT1M COL4A1 CENPA PLK1 BIRC5 COL4A2 MAFF CDC6 IGFBP3
